Organism: Mus musculus
Source: Enrichr library SysMyo Muscle Gene Sets
Set type: genes differentially expressed in disease samples or models against controls
Resource: http://sys-myo.rhcloud.com/

Down-regulated or lower (58):
- Antxr1 (anthrax toxin receptor 1)
- Acadm (acyl-Coenzyme A dehydrogenase, medium chain)
- Klrb1b (killer cell lectin-like receptor subfamily B member 1B)
- Ltbp4 (latent transforming growth factor beta binding protein 4)
- Pink1 (PTEN induced putative kinase 1)
- Timp4 (tissue inhibitor of metalloproteinase 4)
- Ap4b1 (adaptor-related protein complex AP-4, beta 1)
- Rfng (RFNG O-fucosylpeptide 3-beta-N-acetylglucosaminyltransferase)
- Ap4s1 (adaptor-related protein complex AP-4, sigma 1)
- Isoc2b (isochorismatase domain containing 2b)
- Retn (resistin)
- Ptpn21 (protein tyrosine phosphatase, non-receptor type 21)
- Zp3r (zona pellucida 3 receptor)
- Bmal1 (basic helix-loop-helix ARNT like 1)
- Pitx3 (paired-like homeodomain transcription factor 3)
- Sub1 (SUB1 homolog, transcriptional regulator)
- Eef1e1 (eukaryotic translation elongation factor 1 epsilon 1)
- Polk (polymerase (DNA directed), kappa)
- Ppp1r1a (protein phosphatase 1, regulatory inhibitor subunit 1A)
- Nnat (neuronatin)
- Tgtp2 (T cell specific GTPase 2)
- Pold2 (polymerase (DNA directed), delta 2, regulatory subunit)
- Rab5if (RAB5 interacting factor)
- Pla2g7 (phospholipase A2, group VII (platelet-activating factor acetylhydrolase, plasma))
- Pex39 (peroxisomal biogenesis factor 39)
- Ramp1 (receptor (calcitonin) activity modifying protein 1)
- Rab6a (RAB6A, member RAS oncogene family)
- Rgs5 (regulator of G-protein signaling 5)
- Tgtp1 (T cell specific GTPase 1)
- Ptp4a2 (protein tyrosine phosphatase 4a2)
- Ecsit (ECSIT signalling integrator)
- Dpt (dermatopontin)
- Btbd9 (BTB domain containing 9)
- Vldlr (very low density lipoprotein receptor)
- Ift46 (intraflagellar transport 46)
- Deptor (DEP domain containing MTOR-interacting protein)
- Magix (MAGI family member, X-linked)
- Lancl1 (LanC (bacterial lantibiotic synthetase component C)-like 1)
- Ccdc124 (coiled-coil domain containing 124)
- Pop4 (processing of precursor 4, ribonuclease P/MRP family, (S. cerevisiae))
- Hrc (histidine rich calcium binding protein)
- Fech (ferrochelatase)
- Nedd1 (neural precursor cell expressed, developmentally down-regulated gene 1)
- Pla2g12a (phospholipase A2, group XIIA)
- Pacsin2 (protein kinase C and casein kinase substrate in neurons 2)
- Tex261 (testis expressed gene 261)
- Phlda3 (pleckstrin homology like domain, family A, member 3)
- Neu2 (neuraminidase 2)
- EXOC7PDCD7
- Ccrl2 (C-C motif chemokine receptor-like 2)
- Gaa (glucosidase, alpha, acid)
- Lrp10 (low-density lipoprotein receptor-related protein 10)
- Trnau1ap (tRNA selenocysteine 1 associated protein 1)
- Dusp26 (dual specificity phosphatase 26)
- Sorl1 (sortilin-related receptor, LDLR class A repeats-containing)
- Nmb (neuromedin B)
- Plekhb2 (pleckstrin homology domain containing B2)
- Cd55 (CD55 molecule, decay accelerating factor for complement)

Gene set: MGS100 Murine quad dysf v ctl PMID 15811552
Study: PMID:15811552
